Gene list: MGS971 Murine age9wk heart CHIP KO doxycycline treated v WT GSE59672
Species: Mus musculus
Database: Enrichr library SysMyo Muscle Gene Sets
Study: GSE59672
Set type: genes differentially expressed in disease samples or models against controls
Resource: http://sys-myo.rhcloud.com/

Up-regulated or higher (114):
- Acer2 (alkaline ceramidase 2)
- Ahnak2 (AHNAK nucleoprotein 2)
- Exoc4 (exocyst complex component 4)
- Mgst1 (microsomal glutathione S-transferase 1)
- Pyurf (Pigy upstream reading frame)
- Psat1 (phosphoserine aminotransferase 1)
- Lgr6 (leucine-rich repeat-containing G protein-coupled receptor 6)
- Eda2r (ectodysplasin A2 receptor)
- Poln (DNA polymerase N)
- Tmem41a (transmembrane protein 41a)
- H4c9 (H4 clustered histone 9)
- Btg2 (BTG anti-proliferation factor 2)
- Ttr (transthyretin)
- Abhd4 (abhydrolase domain containing 4)
- Plin5 (perilipin 5)
- Ctsl (cathepsin L)
- Uqcr10 (ubiquinol-cytochrome c reductase, complex III subunit X)
- Sardh (sarcosine dehydrogenase)
- Cpe (carboxypeptidase E)
- Impact (impact, RWD domain protein)
- Mthfd2 (methylenetetrahydrofolate dehydrogenase (NAD+ dependent), methenyltetrahydrofolate cyclohydrolase)
- Gpx3 (glutathione peroxidase 3)
- 1110065P20Rik (RIKEN cDNA 1110065P20 gene)
- Alpk2 (alpha-kinase 2)
- Aox1 (aldehyde oxidase 1)
- Ghitm (growth hormone inducible transmembrane protein)
- Ankrd63 (ankyrin repeat domain 63)
- RP23-281H4.12
- Fos (Fos proto-oncogene, AP-1 transcription factor subunit)
- Ttll7 (tubulin tyrosine ligase-like family, member 7)
- Slc41a3 (solute carrier family 41, member 3)
- Ephx1 (epoxide hydrolase 1, microsomal)
- Rps27l (ribosomal protein S27-like)
- Mmp2 (matrix metallopeptidase 2)
- Ovgp1 (oviductal glycoprotein 1)
- Cdo1 (cysteine dioxygenase 1, cytosolic)
- Rnaseh2b (ribonuclease H2, subunit B)
- Snhg18 (small nucleolar RNA host gene 18)
- Atp1a1 (ATPase, Na+/K+ transporting, alpha 1 polypeptide)
- Napepld (N-acyl phosphatidylethanolamine phospholipase D)
- Mecr (mitochondrial trans-2-enoyl-CoA reductase)
- Trp53inp1 (transformation related protein 53 inducible nuclear protein 1)
- Cox19 (cytochrome c oxidase assembly protein 19)
- Plin4 (perilipin 4)
- Retsat (retinol saturase (all trans retinol 13,14 reductase))
- Rap1gap (Rap1 GTPase-activating protein)
- Nr1h3 (nuclear receptor subfamily 1, group H, member 3)
- 2610306M01Rik (RIKEN cDNA 2610306M01 gene)
- Gas6 (growth arrest specific 6)
- Abca1 (ATP-binding cassette, sub-family A member 1)
- Phlda3 (pleckstrin homology like domain, family A, member 3)
- Apod (apolipoprotein D)
- Cst6 (cystatin E/M)
- Calr3 (calreticulin 3)
- Agfg2 (ArfGAP with FG repeats 2)
- Unc119b (unc-119 lipid binding chaperone B)
- Pik3r1 (phosphoinositide-3-kinase regulatory subunit 1)
- Snord104 (small nucleolar RNA, C/D box 104)
- 2510017J16Rik (RIKEN cDNA 2510017J16 gene)
- H2bc4 (H2B clustered histone 4)
- Ednra (endothelin receptor type A)
- Ctsd (cathepsin D)
- Mdm2 (MDM2 proto-oncogene)
- Ccl6 (C-C motif chemokine ligand 6)
- 2010001K21Rik (RIKEN cDNA 2010001K21 gene)
- Armh4 (armadillo-like helical domain containing 4)
- Cdkn1a (cyclin dependent kinase inhibitor 1A)
- Fth1 (ferritin heavy polypeptide 1)
- Pla2g12a (phospholipase A2, group XIIA)
- P3h2 (prolyl 3-hydroxylase 2)
- Scarb2 (scavenger receptor class B, member 2)
- Cp (ceruloplasmin)
- Mrap2 (melanocortin 2 receptor accessory protein 2)
- H1f2 (H1.2 linker histone, cluster member)
- H2bc6 (H2B clustered histone 6)
- Prg4 (proteoglycan 4 (megakaryocyte stimulating factor, articular superficial zone protein))
- Serpina3n (serine (or cysteine) peptidase inhibitor, clade A, member 3N)
- Gstm1 (glutathione S-transferase, mu 1)
- Pam (peptidylglycine alpha-amidating monooxygenase)
- Srebf1 (sterol regulatory element binding transcription factor 1)
- Ptpn11 (protein tyrosine phosphatase, non-receptor type 11)
- Cyb5r1 (cytochrome b5 reductase 1)
- Tent5b (terminal nucleotidyltransferase 5B)
- Srxn1 (sulfiredoxin 1 homolog (S. cerevisiae))
- Ldhd (lactate dehydrogenase D)
- Tmem144 (transmembrane protein 144)
- Gcnt1 (glucosaminyl (N-acetyl) transferase 1, core 2)
- Cyp1b1 (cytochrome P450, family 1, subfamily b, polypeptide 1)
- Tmem38b (transmembrane protein 38B)
- Mcf2l (mcf.2 transforming sequence-like)
- Emilin2 (elastin microfibril interfacer 2)
- H4c8 (H4 clustered histone 8)
- Spock2 (sparc/osteonectin, cwcv and kazal-like domains proteoglycan 2)
- Mmp3 (matrix metallopeptidase 3)
- Rasl10b (RAS-like, family 10, member B)
- Tgm2 (transglutaminase 2, C polypeptide)
- Slc16a7 (solute carrier family 16 (monocarboxylic acid transporters), member 7)
- Bcl2 (B cell leukemia/lymphoma 2)
- Hmgcs2 (3-hydroxy-3-methylglutaryl-Coenzyme A synthase 2)
- Slc2a1 (solute carrier family 2 (facilitated glucose transporter), member 1)
- Cyp27a1 (cytochrome P450, family 27, subfamily a, polypeptide 1)
- Asb11 (ankyrin repeat and SOCS box-containing 11)
- Dnase2a (deoxyribonuclease II alpha)
- Gdf15 (growth differentiation factor 15)
- Nmrk2 (nicotinamide riboside kinase 2)
- Htatip2 (HIV-1 Tat interactive protein 2)
- Tlr4 (toll-like receptor 4)
- Olfml2b (olfactomedin-like 2B)
- Stbd1 (starch binding domain 1)
- Cfh (complement component factor h)
- Picalm (phosphatidylinositol binding clathrin assembly protein)
- Shisa4 (shisa family member 4)
- Cyp2b10 (cytochrome P450, family 2, subfamily b, polypeptide 10)
- Pisd-ps1 (phosphatidylserine decarboxylase, pseudogene 1)
